Cell-essential genes in NCI-H2023
Homo sapiens, BioGRID ORCS

To identify gene hits at an FDR < 0.05, ORCS estimated FDRs for the CERES Avana dataset using customized gold-standard positive and negative sets of genes. The custom positive set included genes essential in at least 90% of cell lines in both the CERES Avana dataset (PMID:29083409) and the 10 lines included in Bertomeu et al. (PMID:29038160). The custom negative set included genes essential in zero cell lines from one of the two datasets and in <=10% of the other dataset.

Cells: NCI-H2023 (Lung Cancer Cell Line)
Setup: Timecourse, 21 Days
Phenotype: cell proliferation
Library: Avana (CRISPRn, knockout, Cas9)
Format: Pool, negative selection
Genes scored: 17670
Analysis: CERES
Hit criterion: Score.2 (FDR) < 0.05
Study: Meyers RM (2017), PMID 29083409

Hits (2108):
RAN PSMB3 EEF2 POLR2L RPL37 AIRIM GINS2 EIF2S1 SNRPB BUB3 SARS1 MYC YRDC SS18L2 DYNLRB1 SNRPD1 PSMA6 PSMA3 CDC123 MASTL PSMD14 POLR2E PSMD7 RPS6 CHAF1B
PHF5A UTP4 WDR82 DBR1 TRMT112 RPL12 SRSF2 PAFAH1B1 VCP RACK1 FARSB WEE1 SNRNP200 PSMA1 SF1 RPL23 YARS1 PSMB5 DDX56 DPAGT1 RPS13 TXNL4A ANKLE2 SMU1 CCT3
CDK7 KPNB1 MAK16 DDB1 LSM2 ESPL1 RPL4 MED30 UTP15 SNRPF PSMB6 KIF11 FAU ATP6V0C PPWD1 ETF1 POLR3H PCNA SCAP PRPF19 ATP6V1B2 POLR3A TBC1D3C RRM2 POLR2J
NEDD1 RPS20 DTYMK BUD31 LRR1 COPB1 SF3A1 NCBP2 PRELID1 LYRM4 POLR3K PDRG1 RUVBL1 CDK1 CHEK1 RPS11 LTO1 XRCC6 CDC45 TUBB ATP6V1F TSR1 DHX37 NIP7 TOP2A
MMS22L WDR18 LONP1 POLR1C CDC16 DDX49 TAMM41 ZMAT2 THAP1 TARS1 RPL11 POLR2I POLR2A SNAPC1 ZPR1 RFC3 EXOSC8 ARL2 SNAPC5 VPS25 TIMM10 NCAPG PSMA5 HNRNPK SOD1
RCC1 SPC24 RNGTT SEC13 DNAJC17 RABGGTA XPO1 AURKB DTL PRPF8 PAK1IP1 CENPW DONSON PELP1 OSGEP CDCA8 XAB2 WDR43 POLD3 SF3A2 RPS3 CPSF4 RRM1 POLR3B ELOB
INTS11 NELFB CLNS1A DHX33 SLC39A7 PSMA2 RPP21 SNRNP25 DUT COPA KARS1 BIRC5 RPL9 SNAPC3 CSNK2B PSMA7 PSMB4 GUK1 SRSF7 LUC7L3 HSPA9 AFG2B SDE2 RPS29 DDX55
SNU13 BRF2 MED11 PFDN2 RUVBL2 RPLP0 SFPQ NARS1 UBL5 SNRPA1 RBM22 MCM5 GINS1 RPLP2 TRNT1 EIF4A1 MIS18A SRBD1 RPS17 PMPCA RACGAP1 GTF2A2 PWP2 CIAO3 ALG11
SF3B5 RFC2 CCT4 CDC5L UBTF PRPF31 INTS3 EIF3G TRRAP AARS1 HNRNPH1 PDCD2 RPL14 RPS9 SNRPE RPS15A DHDDS RPL18 CHMP6 FBL GSPT1 NEDD8 RPL27 TAF6 POP5
NUDT21 RABGGTB TRIAP1 CARS1 SAE1 VHL ECT2 RRP12 POLE2 NOL10 CTCF SYS1 MAD2L2 COPS6 TOMM22 SF3B4 SPOUT1 GPN2 RBM25 WDR74 EIF2B3 PUF60 RPA1 CDC23 RPL10A
NOP58 COPB2 CIAO1 CLP1 TIMELESS NUP43 PRPF38A EIF1AD PHB1 ARMC7 SSU72 RPL7 GTPBP4 RPL18A RPAIN RPS25 MED8 BYSL MDN1 MTOR ISCU IMP3 TCP1 SEC61A1 BUB1B
UBE2M GEMIN5 COPG1 DDX41 PRPF6 CDC27 SMC2 RPL24 COPS3 RAE1 ATP6V0B HYOU1 NOL9 GPN1 ERH DHX15 SLU7 CENPK PRMT5 DYNC1I2 PSMD6 PSMD4 NUP85 RNPC3 RPAP1
NAA50 SMN2 ZMAT5 TRAPPC1 RPS28 LSM8 ATP6V1A PSMA4 YJU2 GRB2 POLR2B HSPE1 PLK1 URB1 PRC1 EIF5 RSL24D1 INTS9 ELL CENATAC MTBP TUBG1 USP5 GGPS1 EIF3A
RPP40 CKAP5 MARS1 ZNHIT2 MVK ATP1A1 ANAPC11 MIS18BP1 NCAPD3 TONSL TINF2 CRCP RBM14 PRPF38B CDC20 NOP56 CDC7 COPS5 ADSL CSE1L EIF4A3 SF3B3 POLE SUPT6H RPS16
RPL32 TUBGCP2 NDC80 PAM16 CENPN POLR1A DDX10 CDK9 PMPCB SNRPD2 THOC7 NOC3L RPL19 RPL5 NUS1 DAD1 USP36 HARS1 DHX8 PSMG4 ANAPC4 SPC25 RPS14 CHCHD4 ALDOA
PABPC1 RPL17 ROMO1 HINFP TANGO6 EIF3E CAPZB NFS1 ELP5 ALG2 SAP30BP TRAPPC3 YARS2 LETM1 CDT1 DDX54 ECD ICE2 NUP93 RAD9A RBBP5 MRTO4 SMC4 GRPEL1 FNTB
PSMC3 PES1 SNRPC FOXD4 LSM7 RSL1D1 ACTL6A POLR2G RIOK1 ARIH1 EIF3B U2AF2 ATP6V1G1 SRP54 DYNC1H1 SRSF1 SNW1 PPP4C TBC1D3H CDC37 BORA PDCD11 SAP18 POLR2C IARS2
CPSF1 WDR77 RNMT RBM39 ATP2A2 U2AF1 UBE2N TXN DPH3 PTPMT1 TAF1C TTC27 PCF11 IMP4 IARS1 QARS1 CFAP298 KIF23 POLR2D ACTR1A RAD21 TRAIP RPL3 SRFBP1 HSPA5
RPE RPS8 ELP6 WDR1 METTL16 HAUS5 EIF3CL NOP10 EXOSC6 PSMD3 GTF2B NIFK SEH1L XRN2 SBDS TBCA RPA2 CDIPT GTF2E1 PRMT1 WDR5 BUD23 NUF2 DDX47 CHAF1A
WDR55 FCF1 TIMM13 WARS1 PHB2 PGD MCM7 DHPS CCND3 MED22 CRNKL1 GPN3 NHP2 GTF3A VARS1 CNIH4 CLTC PRELID3B RPL27A CNOT3 CUL1 CHMP5 DCTN5 RPP30 NCBP1
SMC3 INTS5 SF3B1 OIP5 TOP3A UBE2D3 GMPS PFDN6 SRSF3 MAT2A METTL14 HAUS1 SNAPC2 EPRS1 MED17 RPL8 CDC6 TYMS GPS1 MMS19 GTF3C6 KRR1 IK RPN2 UTP20
MED26 NOC4L POLR3F NCAPH2 WBP11 RPL7A RANGAP1 BMS1 HNRNPC XPO5 SENP6 CHERP CCT2 BRIX1 NMD3 MCM2 AHCTF1 ISY1 NSF SBNO1 ZNF830 TRAPPC4 PELO CSTF1 RBBP6
INCENP SMARCB1 NAE1 NAT10 NUP133 NOP2 LSM3 GINS4 CINP UBA3 WNK1 FEN1 CHMP2A RTCB USPL1 PFDN1 WDR12 SSRP1 SHQ1 RPS19 MNAT1 GNB1L NOL6 NOP16 RPS24
CPSF2 PCBP1 PSMD13 PKM RPS18 TTI1 IPO9 ACTR2 NUTF2 NCAPG2 PRIM1 HAUS6 RPN1 PSMC5 PYROXD1 PABPN1 ZBTB11 RPL31 EFTUD2 INTS4 NLE1 RPLP1 SART1 RBM8A HNF1B
PGS1 NACA RPL37A TNPO3 MED6 NRDE2 EIF3I ARCN1 ESF1 RPS27A TMEM258 TPI1 RPL35 ANAPC2 BANF1 PPAN PSMG3 SNRPG GAPDH SACM1L SMG6 WDR3 TIMCC EXOSC10 PMF1
EIF3M MCM4 MED28 IPO7 EIF2B2 CCDC86 NPLOC4 RFC5 NXF1 CIAO2B EIF3D INTS1 H3C15 DDX24 KRI1 AURKA IPO11 UFD1 ALG1 NVL TEX10 POLR2K AQR DDOST TBCB
PSMB2 DDX42 TRAPPC11 EIF6 PSMC6 CENPA MAU2 SRRM1 ST20-MTHFS HSPD1 YKT6 CCNH NOP9 EWSR1 GARS1 SCD PPP1R10 UPF2 POLR2F AFG2A NUP88 HEATR1 RPS12 PTPN23 ABCE1
BRD4 MRPL21 GMNN CCNA2 GEMIN6 PSMD2 GINS3 EIF3F ELP3 ATF4 RFT1 TTC4 FDXR MARS2 CTDP1 SLC7A6OS GMPPB CPSF3 SNRPD3 THOC3 RPS23 TUBGCP5 PMVK EXOSC4 CHORDC1
SF3B2 TUT1 ILF3 TUBGCP4 POLR2H SNRNP27 POLA2 RPL26 CDCA5 MCM6 TBCC RAD17 ERCC2 MED4 COG3 TRAPPC5 ZCRB1 CDAN1 MVD MFN2 DCTN6 AK6 CCNB1 SNUPN ZNHIT3
SRP14 PDAP1 WDR75 DIS3 SYMPK TTI2 SCFD1 MED18 TKT SNRNP35 CYCS RPP14 RBBP4 RPA3 TARS2 PIK3C3 ILF2 TMA16 PCID2 NOB1 RRP7A RPL13 NUDC MBTPS1 MTREX
EIF5A KIN SNF8 DDX51 ZNF207 HJURP CHD4 SGO1 EP400 CSTF3 RPS15 DMAP1 WDR7 NOL7 HNRNPU RBM48 CMTR1 RBM19 EXOSC2 PHAX HMGCS1 NRF1 DNM1L CACTIN POLR1E
THOC1 NUP205 MYBBP1A UPF1 DNAJC11 PCBP2 NUP160 TICRR GFER FARSA SNRNP70 MICOS10 UBAP1 NAPA TAF5 NOL12 UTP3 DHFR ARF4 METTL3 NAA15 GRWD1 RAD51 POLD1 UXS1
PI4KA COPS4 RCL1 SPDL1 UBR4 UBE2I COPZ1 FBXO5 EEF1A1 EIF2B1 PPP1R11 RBM28 EXOSC5 GTF2H4 RRP1 RBMXL1 GEMIN4 CIAPIN1 THOC5 NOP14 HNRNPM VMA22 ATP5F1D ATP5F1E HSPE1-MOB4
SGF29 TAF10 PRPF4 CENPT STX5 TAF8 AFG3L2 TPT1 TERF2 SPCS2 RPL15 ATP5F1B SRSF11 NUP214 TSPYL5 KIF18A ATP5ME PRPF3 TELO2 UBE2L3 SEC61G ACTR6 DNAJA3 DDX23 NELFA
NMT1 DARS1 TOMM40 SART3 OSTC CMPK1 TTC1 ABCF1 POLR1B EIF4G2 NFYC RPL38 PPP1R12A TP53RK SF3A3 EIF4E DENR LSM4 GJA3 ALG14 LSG1 PPA1 TPX2 SUPT16H SNAPC4
RRS1 EIF2B4 PSMC2 NFE2L2 TOPBP1 RBBP8 POLR3D CTNNBL1 PKMYT1 WDHD1 RPTOR PSMD11 H2BC11 GNL3 NUBP1 PLK4 GBF1 NSMCE1 SMG1 PPP2R3C RPL36 JAZF1 SPCS3 MFAP1 VMP1
RPL23A TRAPPC8 RBM17 DCTN3 RPS3A HMGCR SKP2 TPR RARS2 ATP6V1E1 CCDC174 HIRA TBCD CAP1 CENPH U2SURP BANP LTV1 RIOK2 GNL2 MED9 NUP98 HDAC3 SON RTRAF
GGTLC2 PSMC1 UBA2 ATR URI1 TXNL4B MOCS3 SUPV3L1 THG1L MCM3 ZNF559 UTP23 MRPL4 DDX27 ELP1 EEF1G NSA2 CEBPZ EIF3H ESS2 UBA52 IPO13 PPIL4 GTF2E2 KAT8
RTF2 MED19 PPP2R1A GTF2H1 SYF2 SMG5 CCT5 MRPL49 RMP64 NAA20 LSM6 NSMCE3 HYPK NDOR1 MRPL33 ELAC2 ZC3H8 INTS6 MRPL57 DHX9 GET3 TOP1 MZT1 MRPS21 COPS8
ARFRP1 GTF2H2C RAD51D CRLS1 RPIA BRF1 ARGLU1 ATP6V1D PREB ACTR10 PTPA CEP43 POLR3C TADA3 MPHOSPH10 ANLN KRABD5 PSMD12 TIMM9 RPAP2 PPP6C ZBTB35 DDX59 UTP18 PSMD1
TPRKB TMED2 DSN1 PGAM1 DNAAF10 SRP72 TAF7 TTK HAUS8 MAD2L1 RFC4 LARS1 STRAP PRORP CWC22 DOHH TUBA1C TSEN2 GET1 NUBP2 RRN3 PPRC1 SUPT5H RPF2 DDX18
CUL2 BDP1 TSG101 URM1 EIF2B5 HAUS4 MRPL10 USP8 MRPL12 HSPA14 ZC3H18 NRBP1 POLR3E KTI12 DOLK PPIL2 NAA25 MED20 TFIP11 ZNF574 SAMM50 NFYB NUP153 ANAPC15 ORC6
VPS13D SRP68 PTPN11 TLN1 EXOSC3 SNRPB2 CCNK AQP7 POLR1H PAXBP1 TOMM20 MEPCE ICE1 BOP1 TUBGCP3 HSCB VPS28 NDUFAB1 SRRT CCT8 CCT6A CHTF8 INTS7 REV3L PCYT1A
TIPIN EPN3 MED7 DNAJC9 MTPAP FAM25G CDK6 GOLGA6A DICER1 RPL34 ATP5MF RPS5 ARPC4 NPAT TMX2 DHX16 DDX11 TBL3 FNTA NOP53 OR4F4 OR1J1 YJU2B SRP19 H2BC14
DDX39B MIS12 EXOSC7 OTOP1 GTF3C5 COPE XRCC5 RIC1 GLMN TSEN54 NUP62 TGS1 EIF4G1 DYNLL1 TAF2 SASS6 BCLAF1 MRPL32 NCAPD2 EARS2 TAF1B VMA12 PLA2G10 EEF2KMT MRPL45
NOTCH2NLA H2BC13 WDR46 WDR70 ZNG1B STIL VIRMA COX7C EBNA1BP2 XRCC3 FXN PWP1 PPP1R15B HGS MLST8 CDK4 URB2 SDAD1 ZNF492 AKIRIN2 PPIA MCM3AP FIP1L1 PLRG1 RPL6
RARS1 PEX6 LSM11 RPL7L1 SURF6 POTEG SRSF6 LSM10 SKP1 RRP15 NUP54 SUGP1 MCMBP SF3B6 MRPS23 ATP5F1C HSD17B4 SRP9 PPIH PSMB7 TMED7 MIB1 ZCCHC9 ZFP90 PSMG2
VPS37A ENO1 PEX1 PNPT1 SMNDC1 RPS2 NUCLEOLIN NUP155 PFN1 CDC42 NOL11 TUBB8 ATP5F1A POLR1F GTF2F2 NUP107 CTPS1 MRPL43 VPS41 LSM5 INTS8 GTF3C2 RTTN HARS2 CNOT1
TRMT5 DDX21 PRPF40A COASY ADAT2 GAK SNIP1 H2BC4 LAMTOR2 MRPL15 SLC35B1 ITGAV CDK2 YBX1 GTF2A1 CDK11A ZBTB17 CDC73 NCAPH DIMT1 STX18 MRPL55 SUCO RNF20 AHCY
KLC2 SREBF1 HNRNPL DDX20 NAA35 MRPS11 MRPL16 CDC40 PPP1R7 SEM1 VAC14 RTF1 POLD2 PPIE KAT5 CFLAR PIK3CA DPH1 RBX1 KCMF1 GTF3C4 IFITM2 SDHD H2AC20 CTU2
C19orf53 NKAPD1 IMPDH2 LAMTOR3 NHLRC2 GTF3C1 DNAJC8 YEATS4 RPS21 ALG1L1P PPARGC1B NAF1 ANAPC5 GFM1 MRPL38 NOM1 METAP1 PSMB1 CENPC FAM86B1 ZNF676 EXOC3 GTF2H2 GOSR2 FMC1-LUC7L2
DDX5 RGPD6 PPA2 BUD13 EFL1 WDR24 RPL28 NIPBL KRTAP5-7 MTG2 TRMT6 KNL1 PPAT UQCRC2 PNO1 PEX26 DDX46 SDHC YEATS2 AASDHPPT RPL17-C18orf32 ORC5 DDX6 AARS2 SKA3
ELP2 NOL8 C9orf78 ATRIP PAF1 WDR25 CHMP4B EIF4B POP1 STRN AAMP DCLRE1B AGAP6 CEP131 SNRNP40 CCDC59 SLC25A3 MRPL18 UQCRH PSMC4 CTR9 OR7D4 RAC1 SARS2 TIMM44
PTBP1 ANKRD20A2P MRPL14 SFSWAP ACOX1 NBEAL1 RNF8 TICAM2 VARS2 RICTOR ADAT3 MED21 RPSA MRPL17 IFITM3 UBR5 BUB1 MRPL39 DR1 SETD1A UBC ANAPC1 ATP6V1H SPRTN MRPS16
H2BC6 SNRNP48 RNF168 INS RMI1 ISG20L2 MRGBP FARS2 ATIC TAPT1 SDHAF2 MRPL20 NOPCHAP1 ATP6V1C1 NR2C2AP SMC6 TIMM23 HMGN2 DDX1 TARDBP BCAR1 LRPPRC FAF2 DCTN2 STRIP1
MRPS7 DCPS DNLZ MRE11 PPP1R2 ACTR8 ALYREF XRCC2 NUMA1 TACC3 RPF1 RPS19BP1 MYADM MRPL27 SMARCA2 TFRC PNN TAF6L ATP5PB GTF2H3 RPL36AL HAMP VPS51 EEF1B2 FTSJ3
ZW10 TAF1D LARS2 ORC4 PTCD3 RPS27 OST4 PHF12 SRPRB HLA-C KANSL3 GLE1 CBX1 MAX RPP38 CNN2 PPIL1 AP2M1 HUS1 MTCH2 RAD51C E4F1 MRPL28 ZNF284 RCC1L
TEN1 CHCHD1 OR5K2 CENPE UTP6 METAP2 IFT70A ZSCAN20 TMED8 SOD2 ZNF254 FERMT2 MRPL53 PFDN5 UTP11 GOLGA8K EXOC4 PSD4 ACTB HAUS3 FGF10 UMPS PDCD7 EIF3J MRPL41
MAPKAP1 GABPB1 DPH6 MRPS12 HEMK2 PRP4K MIOS PSMD8 DDX52 TAF12 MED10 ANKRD49 SUGT1 EP300 FPGS NBPF3 RPS7 RHEB INTS2 ACIN1 CAMLG ZNF317 COG2 MRPS5 MRPL13
UTP25 SPDYE1 OR4F21 PRRC2A TRMT61A MRPL9 PPAN-P2RY11 DPH2 ZNF335 DAP3 INTS14 HSF1 THAP11 PAICS DCTN4 ETFB MRPS6 YME1L1 CUL3 ZNF442 ARPC3 MRPS10 CXXC1 ORC3 ORC1
SULT1E1 MOG CFD MICOS13 FNBP4 RNPS1 LSP1 OR2T3 MRPL34 BARD1 ACSL3 ERCC3 TOMM70 CEP55 SRCAP POP7 SETDB1 DIDO1 TWNK RBAK-RBAKDN 729574 CWF19L2 CCT7 H2AX PIK3R4
GEMIN7 PXN RBM33 POU5F1B IRS2 CWC27 SDC1 GALP DNAJB6 TIMM29 PRDM10 ATP5MG GPHRA CEP192 LINC03124 PPY PSME1 UNC45A RRP9 MRPS18B LCE1C SEC63 UQCRFS1 CLSPN ZBTB7B
NDC1 HSP90B1 COQ4 TADA2A PPIP5K2 AHCYL1 MRPS14 SEC16A MYBL2 KRT10 BCAS2 PARS2 TRIT1 STT3A NUCB1 MRPL35 AP2S1 SMC5 CHMP7 NSL1 NUDCD3 EIF5B OR1D2 YY1 GAR1
TSEN34 RBM42 PSMG1 RPL41 TSFM GTSE1 VPS18 FAM32A COG4 HECTD1 PPP1CB COX17 NELFCD ASB4 MRPL54 PFDN4 BRCA2 YTHDC1 DET1 NUDT4 WDR36 MED24 SSB MYO1H MRPS26
PAXIP1 COG1 PNKP ARRB1 NCKAP1 TPP2 CFDP1 CENPP CTDNEP1 USP39 MRPL2 CYB5R4 SMARCA5 PALB2 BRCA1 GNPNAT1 HMGB1 IYD GOLGA6L6 SLC7A8 TADA2B SRF SRSF10 COX15 NOC2L
LST1 TAF4 CYFIP1 MRPS22 SKIC8 CYC1 TADA1 ZFP69B STN1 TMED10 UBIAD1 FIG4 SLC25A26 MED29 OPA1 GCN1 RNF40 GTF2F1 MRPS24 GEMIN2 RBM27 ACO2 KCNC3 CHMP3 MRPS18A
RPAP3 BNIP1 TNNT2 IGSF3 RANBP2 POLRMT ABT1 KRTAP4-2 ST20 H2BC15 H3C13 DHX36 PPP2CA H2AC13 MRPL3 DGCR8 MRPL40 PPM1E MRPS9 H2AC12 POLG SLC7A5 MTRNR2L1 TFAP4 RINT1
DLG1 EIF2S2 PDPK1 PDCD6IP PDE4DIP TMEM184A HOXD13 EIF1 H2BC3 YAE1 PTDSS1 CHGA EMC3 TFAM OR7A10 WSCD2 MKNK1 NUP35 KIF14 COA7 ZNF382 COP1 ATMIN CFL1 DNMT1
OR2M3 TMSB10 CRIPTO LIN52 LURAP1L ARMC5 THOC6 BCS1L WTAP AATF ANAPC10 SPATA31A6 PUM1 SLC33A1 NELFE ZNF407 MED15 PPP4R2 QRSL1 BPTF SUPT20H POLG2 HTRA2 MRPL51 LAMTOR1
SDHB SFR1 LAMTOR4 MRPL36 TSLIG3B TUBA3D MRPS27 HMGA1 UAP1 CPSF6 COX6C RPL29 NRDC BHMT2 OR2T4 PTTG1 ATL2 GSTT2B EXOSC9 GFPT1 SLC9B1 CORO7-PAM16 RUMY2 LARP1 ZNG1E
ATP5PO CHTF18 RGP1 LENG8 RNF4 CPNE7 SEC61B DBF4 MRPL48 XYLT2 VEZT ATP5PF TUBGCP6 XRN1 PARN WBP1L ARPC2 PEX14 TAF5L SSBP3 CTC1 GOLGA6L10 FUBP1 MED16 OR51E1
OGDH ZMYND8 DHODH SYT1 SRRM2 THAP12 MED25 TRIM37 TBCE UBXN4 CENPS CAND1 DHFR2 SARNP DDX19A UQCRC1 ZNF253 SUMO2 EMC7 SRPRA TTF2 DROSHA OSBP SPDYE2 WAC
ZNHIT6 CHMP1A PGM3 ZNF468 LRRC37A3 UQCRB ZNF728 DPPA5 KLF10 FOXA2 BET1 NPIPA5 OR8D1 TRMT10C TUBA1A SLC35G6 ZNF14 COX5B E2F6 CCP110 ARF1 NOS1AP OLFML3 RHOQ TIMM22
CD2BP2 ELP4 DPM2 ZWINT ZNG1C NSUN4 ZRANB2 OR6F1 NPM1 HS6ST1 ACTR1B RPL30 ZFP1 OR1E2 ZNF281 DRAP1 UBE4B PTMA POGZ SIN3A GTF3C3 RFK MRPS25 TFB2M ZNF692
CTAGE9 OR11H1 CCDC159 ALG8 MRPS35 DHX38 BTBD9 MRPL23 POT1 COX5A ARID3A DDX19B CHCHD3 MIMS1 KRTAP5-9 CSDE1 SKA1 MGAT1 ITGB7 TIPRL GGNBP2 CIT RTEL1 ZNF506 PISD
KDM8 HSD17B12 PPIAL4G WBP4 TUBA1B RCOR1 RAB18 CDRT15P3 CCDC144A CRKL PYM1 SSBP1 MRPL46 MEX3A OR1J4 NBPF11 OR10Z1 IDI2 NGDN INTS10 FURIN TMEM132A H3-3A MRPS2 TUBB3
GOLGA8R H2AC4 PRKRIP1 ZBTB7A TEDC1 KNTC1 CAD SLC31A1 NDUFS5 GSDMA PTAR1 OR4S1 ILK PPP1R8 SLBP BCL9 DCTN1 COG8 ZNF763 WWTR1 CHTOP TBC1D3B MTRNR2L8 EDAR PTCD1
OR2T5 ITGB5 VPS33A VPS72 AAAS TAF3 DPH5 CSNK1A1 RNF5 BLTP2 APC TEAD4 ARGFX DPY19L2 UQCRQ EDC4 PEX5 RPS10 RNF14 KCNJ4 MRPS18C BBLN SET PEX12 SLC20A1
CWC25 BAP1 H2AC6 MRPL44 NPHS1 CCAR1 NPB TBP RIPK1 H2AC14 ACTG1 PFAS NUP58 ANAPC13 DSCR4 NFYA IGF1R EXOC5 ADSS2 ARMC6 RAD52 EXOC7 NPIPA1 RAC3 CCDC144NL
COPS2 NARS2 SOCS3 TAF13 CDK13 DPPA3 TOR2A NOLC1 CERS2 KATNB1 RPUSD4 OXA1L KRT18 MRPS34 PEX10 PLEKHN1 TRIP13 RANBP3 H2BC7 CDC26 KIFC2 HNRNPA2B1 TNFAIP2 RNF123 EAF1
ZNHIT1 EXOSC1 HCRTR1 MTRNR2L6 CTBP2 DLGAP5 ELOA3BP TRAF2 SNRPA ANKRD52 SLAIN2 PDCL ATXN10 LIN54 PNISR BCL2L1 CHLSN TNS3 PDCD5 MAST3 EGLN2 HAX1 ATG9A GYS1 CPAMD8
TUBE1 MEPE MRPL19 H2AC18 LTBP3 BTF3L4 PEX2 FASTKD5 TEAD3 KRT17 FOXM1 SETD2 CEP152 EMC1 TRPM7 EPC2 SERBP1 SMAGP PRRC2C USP17L5 PLEKHG3 MDC1 SNAP23 ZNF236 EPC1
CEP135 DNM2 ERAL1 PTK2 INTS15 PRODH COX19 NPEPPS AGAP5 FOXD4L6 OR4E2 MIPEP CHCHD2 ARID2 SLC35A3 SDHA GADD45GIP1 POLQ FOXL2 SLC35G3 SLC25A10 UVRAG UNC50 SOX15 TTF1
SYNCRIP KANSL2 LCN10 HNRNPR KLHL11 CNOT2 TUBB1 C1QBP TRIP6 LIN9 FZD5 SRRD SMUG1 GOLGA6D PIGB TUSC3 BCCIP MTX2 ABHD17A OR8A1 RFFL PPIAL4D ATOH1 RRAGA MRPL30
MRPL50 STAT5A COX10 TEPSIN CLPB KMT2D MRPL24 PAGR1
